# AC-67-ZF49_0.1uM

Organism: Homo sapiens
Source: Harmonizome dataset NIBR DRUG-seq U2OS MoA Box Gene Expression Profiles
Set type: drug perturbation
Association: gene-drug perturbation associations by differential expression of gene following drug perturbation
Measurement: gene expression by RNA-seq

Dose=0.1uM, Mirtazapine, 5-HT3 Antagonists;5-HT2A Antagonists;alpha2-Adrenoceptor Antagonists targeting HTR2A (Novartis, 4205)

Increased expression (1):
- BLVRB (biliverdin reductase B)

Link: https://pubchem.ncbi.nlm.nih.gov/compound/4205
